Gene list: CPC019 VCAP 24H-BRD-K03358980-10.0
Species: Homo sapiens
Database: Enrichr library LINCS L1000 Chem Pert
Set type: genes differentially expressed after treatment with a drug or compound
Resource: https://clue.io/

Up-regulated or higher (16):
INPP4B, ATXN7L1, HCG4, BBX, PPP2R5D, RC3H2, CIB2, ATP9B, ALG12, CD164, ARPP19, ADGRB1, TBC1D31, CLPP, BAHD1, ID2

Down-regulated or lower (15):
- CALU (calumenin)
- ACLY (ATP citrate lyase)
- CD81 (CD81 molecule)
- PRDM5 (PR/SET domain 5)
- DLEC1 (DLEC1 cilia and flagella associated protein)
- PPP1R14B (protein phosphatase 1 regulatory inhibitor subunit 14B)
- NOX4 (NADPH oxidase 4)
- INPP5D (inositol polyphosphate-5-phosphatase D)
- NUDT7 (nudix hydrolase 7)
- CBFA2T2 (CBFA2/RUNX1 partner transcriptional co-repressor 2)
- NRSN2 (neurensin 2)
- ALOX5AP (arachidonate 5-lipoxygenase activating protein)
- NRTN (neurturin)
- BNIP3 (BCL2 interacting protein 3)
- HNF4A (hepatocyte nuclear factor 4 alpha)
